Organism: Homo sapiens
Source: Enrichr library LINCS L1000 Chem Pert Consensus Sigs
Set type: genes differentially expressed after treatment with a drug or compound
Resource: https://maayanlab.cloud/sigcom-lincs/#/Download

Up-regulated or higher (247):
HMMR EIF5A AK4 IDI1 LAPTM4B GSTT1 CCNB1 GPX3 MAGT1 G3BP1 IFI6 CD69 NNMT SPON2 BCHE FLRT3 SNRPB2 RAB32 FLG NXT1 GLIPR1 TSPYL5 SYNDIG1 FABP5 CLEC2B
KRT2 SNX7 CDKN3 THBS2 FKBP14 CLEC11A CD40 RIDA GNA15 AQP1 KLK10 BMPR1A HSPA8 RNASE1 G0S2 EREG SERPINB5 THBS1 SLC4A4 TRIAP1 DSC1 ZIC1 HPGD CHI3L1 KRT23
BNC2 PTPRN2 KLK5 PLIN2 APMAP TMEM176A GGH WNT5A TYROBP EGLN3 COLEC11 ACKR3 MMP10 MCTS1 GPR37 MRPL15 HSPA14 SST CLIC5 SPP1 PPP2R3A RDX DPYS GALNT1 HOPX
CYB5R2 VBP1 CCL4 FABP7 ACSBG1 GTPBP8 TARP KLK7 SPOCK2 GNLY PUF60 TXNDC9 SPIN1 VCAM1 CLC LYPD1 STMN2 BBOX1 KLF6 CDKN1B NDN POLE2 KLK6 TMEM14A NKG7
TMEM176B PLK1 CYC1 HSD11B1 ADGRL2 CFH PDZD2 CALB1 CDH11 NEFH KCNE4 FEZ1 UGT2B28 GINS1 IGFBP4 ETNPPL STK10 GATC SPON1 CA2 MELK PCLAF PBK CMC2 CX3CR1
TYMS ECHDC3 HBEGF MT1F GOLT1B LAPTM5 PAH LSM5 LYPLA1 MMP9 ARG1 SCG2 DLGAP5 FGL1 PTGIS NSG1 HSPA2 TMEM45A RBP1 LY6E ENC1 AGT LAMP5 EGR3 CYB5A
ATP5F1C KLK8 PCNA PTS ACOT7 SCRG1 QPRT PPP1R13B GATM TFRC LY6H COMMD8 TMEM70 GLDC PEG3 SLIRP NPIPB3 KHDRBS3 C7 B3GALNT1 RPS4Y1 LBP ALB STK17A ABHD6
TRIM22 MT1M ASPA GUCY1B1 PPIF TYRP1 CALML5 TIMM9 SOWAHC RELN TPBG S100B MBP GPM6B GZMB TNFAIP6 BHMT CRYZ TMEM47 TMX1 CRYAB SCGB2A1 TCF21 RPL26L1 ABAT
AUTS2 COX7B SCG5 APOC2 PRKCQ CST7 MRPL13 PLEK ASCL1 CDH6 CHEK1 NMI EGR2 HAL ARAP2 MUC16 RBM34 APOA1 MRPL48 HELLS TNFRSF11B DOK5 GPR137B TF KDM5D
CBFB ACAT2 TXNL1 KMO LAGE3 CH25H PLP1 MRPS28 CDC20 HAPLN1 MMADHC NUP85 COMMD9 ALCAM FCER1A SUPV3L1 SELENOT SAMSN1 RAP2A CYP2J2 CCND2 PSMB10

Down-regulated or lower (243):
GALNT7 AOC3 FAM13A DACH1 NELL2 CLSTN1 SORBS2 VWF OGDH EIF2AK1 DES CLDN4 DNMBP DDIT4 ADGRF5 PCDH9 HECA HOOK2 LONP1 BTG2 IGF2BP3 NFE2L1 ARG2 MYH11 COL4A2
ZNF185 ADIPOQ KANK2 GPRC5A CFD ELOVL5 TIAM1 VCL FBXO11 ADARB1 MCOLN1 TAL1 KCNS3 CXCL2 HSPG2 CEACAM6 SVIL CIDEC ZEB1 REG1A PALLD DEPP1 OS9 MEF2C CALCOCO2
RASA4 FNBP1L G6PD MLPH IL7R COL15A1 MYO5C PIP5K1B CD55 MAOA CAPNS1 OLFM4 GADD45A ACO2 PGD ZMYND8 TGM2 ADH1B NCKAP1L CYBRD1 GOLM1 ARID4B KRT15 E2F2 MKRN1
CIAO3 BIK CEACAM7 ABHD4 HLA-B SUN1 CSGALNACT1 GNA11 IGFBP6 LRBA HLA-DQA1 SRPX MRPS16 TPSB2 ARHGEF18 ERBB2 TPSAB1 LTA4H YBX3 PGGHG ZBTB18 EEF2 DUSP1 NAV2 DUSP5
EPS8 ITGA5 RHOB CNN1 IGFBP5 CLCN3 TCIM HSPA4 PBXIP1 FAM117A PPM1B PSAP MYB RXRA TFF1 POSTN STC1 DNAJC12 EMP1 GALNT12 TSPAN7 RAD23B PTK2 STK39 GNAI1
ITPR3 CEP68 IDH1 FAM50A SLC7A1 CPB1 CDKN1A TMEM158 ZSWIM8 AKAP12 SLC6A8 CAV2 BLVRB PDK4 CAPN1 SPOP SIGLEC1 PSIP1 RBM47 ACTG2 ZDHHC11 COG5 ANGPTL2 NVL IRS2
AKR1B1 AKAP9 DMXL2 CLU IKZF1 SHC1 ITPR1 KLHDC10 KIF2C LMOD1 POU2AF1 CYP1B1 TMC5 STK38L PIP JCHAIN TXNL4B MIOS AGR2 AKAP8L NOTCH2 PROM1 LAMA2 FBLN1 SOD2
TNXB GBP2 PRAME FUCA1 BSG DPM3 ABCC3 TMEM268 ACTA2 KRT13 CRISP3 GCNT3 CA12 NOTCH1 MET PRKAR2B CXCL3 AKR7A2 MUC4 PEG10 RNF10 IGF2R MED13L MUC1 SIRT3
TOX3 TBX3 TPM2 MKNK2 COCH MAGEB2 PACSIN2 TENT5A TFPI2 ALDH1A1 ASNS RETSAT ITGA7 NUPR1 ID1 CASP10 TBC1D9 WIPI2 MERTK THBS4 LETMD1 CKB CAV1 PIEZO1 FBXW2
LEF1 PCMTD2 AKR1C3 GATAD1 SORBS1 CCNG2 PXN ARL4A SAT1 CUX1 PSCA HDAC9 TCF7L2 CES1 CDC34 PLXNB2 ELK3 PPL

Gene list: Etomidate
